# AA-83-YJ04_10uM

Organism: Homo sapiens
Source: Harmonizome dataset NIBR DRUG-seq U2OS MoA Box Gene Expression Profiles
Set type: drug perturbation
Association: gene-drug perturbation associations by differential expression of gene following drug perturbation
Measurement: gene expression by RNA-seq

Dose=10uM (Novartis)

Increased expression (137):
CRYAB ATP6V0B NNMT FAU SSR4 RPL13A NDUFB11 TIMP1 RPL28 C19orf33 MYL2 ARPC1B C12orf57 UBA52 RPS5 LGALS1 RPL10A UXT ID3 RPL37 GSTP1 BLOC1S1 IFITM3 ELOB RPL15
RPS15 MYL12B RPS9 MZT2B PHPT1 BLVRB RPL18A GUK1 MRPL13 MT2A ECI1 RNF181 DDTL COX5B S100A9 NDUFA11 RPS27 CD63 KRT17 TRMT112 RPLP0 RNASEH2C RPS11 PFDN5 COX6B1
TSTD1 RPS18 RPLP2 EEF1D TMSB10 HDAC5 SELENOM NPC2 SERF2 POLD4 RPS3 ROMO1 PSMB6 IL18 RPS16 NOSIP IFFO1 TMEM160 GSTO1 TMEM219 RPL37A DPM3 COX8A TNFRSF12A RPS7
KRT18 RPL36 PSMB3 UBC RPL35 RPL18 VPS28 ZNHIT1 APOBEC3B COX7C NENF RPL38 PRDX5 COX6A1 NDUFB9 RPL31 IFI27L2 RPS2 RPS15A POLR2I NDUFB7 RPS17 NDUFA13 PSMG3 ERGIC3
ZNF90 ETHE1 SAA2 SMDT1 COX4I1 RPLP1 PTP4A3 RPSA IGFBP7 SUN3 CATSPER1 RPS8 RHOC CMTM3 TNNI3 NDUFS8 ITM2C AKR1A1 LAGE3 MFAP2 MZT2A FIS1 RACK1 SWI5 MVP
SCG5 PPP1R14B ITPA COMTD1 ITGB5 POLR2G RPL27A BCL7C RHOG GPX4 IRGQ UQCR11

Decreased expression (61):
DNAJC5, HNRNPA2B1, HNRNPAB, PKM, SPARC, EIF3B, ENO1, DHRS2, HSP90AB1, PSMD2, REXO2, STIP1, COTL1, MCM3, HSPA1A, POTEF, USP5, TPI1, RBM3, ZNF16, TIMM29, EEF2, CCT7, RAN, PPM1G,
DNMT1, ACTG1, MFSD2A, MTHFD2, TUBB6, EWSR1, HNRNPD, PRDX1, PCBP1, FBXO2, CALB2, RTF2, TCERG1, FCHSD2, HNRNPF, RHBDF1, CCT3, NONO, DHX33, PSMD8, PGK1, NSUN2, HSPD1, CTNNA1, NUP155,
PUM1, PPME1, STAU1, MTCL1, DPP3, KRT75, EEF1A2, CTNNAL1, RRS1, SF3B3, VCP
